Gene set: CPC007 VCAP 6H-BRD-K56658166-10.0
Species: Homo sapiens
Database: Enrichr library LINCS L1000 Chem Pert
Set type: genes differentially expressed after treatment with a drug or compound
Resource: https://clue.io/

Up-regulated or higher (20):
LAMB4, WFDC8, CD163, BAG3, KCND3, IGHMBP2, SNX7, KCNK5, SLC27A3, HUNK, TOX4, BNIP3, NENF, RTN3, GABPB1, MARS1, NHLRC2, RFPL2, DDX28, ATP5F1D

Down-regulated or lower (25):
DYNLL1 CYP2A7 DENND3 ADAM28 ABCA1 SNHG20 CRB1 CDC45 DLGAP2 CREBBP BCLAF1 CREM CASKIN2 HADHA GYPA ERAP1 ERG28 CDH2 EHD3 APBB2 JAG2 ANKRD12 CDC25B RAB11B CLN3
